Response to ER stress in BJ, Tunicamycin 200.0 ng/mL
Homo sapiens, BioGRID ORCS

Phenotypic readout: cell proliferation

Cells: BJ (Fibroblast Cell Line)
Setup: Drug Exposure, 21 Days, Tunicamycin 200.0 ng/mL
Phenotype: response to chemicals
Library: Avana (CRISPRn, knockout, Cas9)
Format: Pool, positive and negative selection
Genes scored: 18623
Analysis: Log2 Fold Change (L2FC)
Hit criterion: Score.2 (p-Value) < 0.05 OR Score.4 (p-Value) < 0.05
Study: Schinzel RT (2019), PMID 31761535

Hits (2798):
VPS41 VPS33A UBE2L3 VPS18 ZBTB7A NF1 TRIP12 ABCC1 HDAC8 SLC12A9 KCTD10 DHX29 XBP1 MED25 CEMIP2 EIF2AK3 SUFU ARIH1 CAP1 ERN1 ANKS3 CAPZB FAF2 BLOC1S1 TAF5L
EGR1 SPRED1 ST3GAL5 CUL5 CCNC ZNF395 YTHDF2 PTPN12 GNPTAB EIF3L ARIH2 GMPPA ALG3 AIP DEPDC5 VPS16 ATP6V0E1 TRAF3 PLXNA1 HSPA8 TAPT1 TLE4 SRD5A3 PSAP NOSIP
PEX3 EIF3K MTA2 NEK7 B4GALT5 BCOR SBNO2 CAPRIN1 ADSL DNAJA1 NAA35 EPC2 RREB1 THRA LYSET HBP1 TRAF2 LRRC41 ARHGAP29 TAOK2 ZEB1 RNF146 RAP2B TOR1A TMEM38B
RANBP1 CSDE1 LATS2 RHBDD1 ACTG1 TSHZ3 CDK8 LAMTOR4 CORO1C ARNT DCUN1D3 LINS1 MAPK1 NAA30 RALGAPB DNAJC3 ZC3H12A SFMBT1 ATRAID YLPM1 SAV1 SNAPIN SLC37A3 SREK1IP1 PSKH1
ELK4 GRK2 ARHGAP35 NPRL2 RRAGC CFL1 RFTN1 KMT2D VXN NUP37 SIX4 L3MBTL3 TMEM260 DUSP1 ZYG11B CDKN1B SIRT7 ATG10 RAB18 OTUD7B PEX6 NECTIN2 ZCCHC24 TADA2B PHF1
UBE2F SLC39A9 TMEM131 SPRY2 GSE1 SMCHD1 PEX19 NFKB2 GUCD1 AHR ROCK1 GSTA2 DDIT4 MAP2K5 RAB11FIP2 ATG9A TMED9 PICALM CDKN2C SCAF8 NEU1 RNF103 TRIM8 N4BP1 PMVK
ECHDC2 CSNK2A2 PEX2 CELF1 UBE2E3 PRRC2A NIPBL BLOC1S2 ABCA10 NPAP1 C6orf120 SPRING1 TMEM127 IKZF2 EDF1 RBM18 SLC2A10 UBLCP1 PEX13 PEX26 PEX5 RNF149 FAR1 ABRAXAS2 AHNAK
SUPT20H FTO PLEKHA3 KCTD5 BRWD3 FITM2 NO_CURRENT_77 FHIP1B TMEM147 PSIP1 PIK3R1 SLC33A1 CDKN2A OR51M1 GATA6 HSP90B1 ARHGAP21 ABR YIPF6 NCS1 ATP6V0A2 C12orf57 LRP1B ETS1 DCP1B
CIC FZD6 PEX10 ADNP2 ERGIC3 CARNS1 SPRED2 VEZF1 USP18 VAC14 ATL3 NPC1 NIBAN2 EDA HPS5 ULK3 BPGM HOOK3 IQGAP1 HOMEZ EEIG2 PTAR1 PRR21 NEK8 USP45
NIF3L1 ZNF670 NR2C2 ARL8B SEC14L1 PRAG1 DENND2D FOSL2 EPB41L2 ERLIN1 HEXIM1 ATXN7 SLC38A12 RASL11A CUL3 RXRB CRLF3 SSX2IP ADGRF4 SULT1A3;SULT1A4 BCAS4 PPM1N FOXD4L1 SIL1 KRT80
ZYX NRBP2 DNMT3B NECTIN1 BABAM2 TXNIP GALNT2 DGKD BAZ1A CES5A MAP3K2 MEF2D CPSF7 METTL23 PHF14 BLVRA SPIN4 PCGF6 SLC17A5 RAB3GAP1 DAZAP1 SAP30 GABPB1 ELAPOR1 TXLNA
AHRR FAM8A1 ZNF451 SLC41A3 ZNF91 DNAJA2 DMRTB1 DNAJC16 ENPP5 PDIA3 NKD2 COL11A1 SESN2 SUCO KLHL21 PRMT7 SPCS1 ZNFX1 KANK2 H3-4 SLC2A4RG CDC42EP5 PPM1F SLC38A2 MLLT10
GSK3B ZHX2 RAP2C KLF6 SCFD2 PLEKHH3 ZFAND2A TMLHE SPMIP10 RBL2 RB1CC1 RANBP10 AP3B1 GCC1 MAD1L1 SELENOI CPEB4 AMBRA1 SMTNL2 SPAST RLIM IZUMO4 MYLIP ATG4C IL9
RORB UBE2E1 HEPN1 SRSF5 AGPS CBL PRDM1 KRT222 AKAP8L HIF1A LRRC57 DDAH1 LENG9 DUSP6 NEBL CLC TRPS1 TMED7;TMED7-TICAM2 UGT1A9 CAMSAP2 HBG1 CEP78 IFIT5 WWP2 CARM1
CPLANE2 HMG20B UBE2R2 ZNF367 FCGBP IRX5 SMIM15 GALNT17 HDGF STK11 AP4B1 LRRTM1 ATG101 NPHP3 TMEM245 ZMAT3 HORMAD2 TBC1D7 RAB36 NUDT19 TMEM106B C12orf75 ZMPSTE24 IP6K3 INTU
ALG9 PHF21A SPRY4 FGF1 PGRMC1 ZGLP1 ZNF609 FHL2 HMG20A GNA15 GREM1 MEIG1 APLF PTPRR TRIM71 CLEC2L USP46 DIABLO GRIK2 LATS1 RAB3GAP2 ZCCHC14 GPAT4 TNIP1 GSTM4
DYNC2LI1 KASH5 TPK1 RHEBL1 TMEM222 C4orf33 BICDL1 FBXO8 RNF13 KLHL23 PUS1 MED16 ABCF3 H1-0 CUL4A PRCP SVEP1 RAB5IF PACRG TMEM37 MYOZ3 PDILT FRMPD4 EGR3 TIGD6
NO_CURRENT_115 APOB DNAJC7 MACO1 DERA MPDZ CAPSL CNOT8 C9orf153 IRAG1 MAPKAPK2 NEXN GPBP1 C2CD4D POMC OTUD1 ALLC SLC35B2 HS3ST3A1 TRIM11 KHK CLEC16A TSPYL2 GPR12 TFEC
NDEL1 PPIL3 PNPLA6 MAPK3 MSC SPATA2 ZNF558 TRIP11 CSN1S1 STBD1 ARFGEF3 C1GALT1 B3GAT1 SPIN1 FCHSD2 ENPP6 CLGN ZNF843 PAGE5 SOCS5 CREB3L2 SPDEF TMEM171 RNASE7 CAPG
CCDC148 RALGAPA1 RAI1 CEP89 ERGIC2 FERRY3 VGLL3 IL34 DOCK2 ROBO2 ZBTB18 GOLGA8H METTL5 ABTB2 ROBO4 HBQ1 TGFBI KRTAP10-11 SPARCL1 CIMAP1A PNKD P2RY12 NOMO1 GCC2 USF2
BTG1 SATB2 SZT2 DAPK3 TDRD1 ZFYVE1 KCNAB1 PPP4R3A PHF6 MAGI2 ZRANB3 FRA10AC1 LHX9 CYLD TTC13 ELK1 RPL22 HOXC6 CALN1 FYB2 PDIA4 DPRX ARHGEF2 TSLP PSME4
MPP3 PSAT1 ROR1 TM4SF20 UBFD1 MEGF9 NRP2 LRRTM3 LAMA4 CISD1 YY2 C6orf141 FKBP10 ATL2 GPR27 FBXO7 RASA3 GFY C3 ADSS1 MCRIP1 CARF MBOAT7 SSH1 C1orf52
NCOA5 TET1 BBOF1 CPT2 SETD6 ID1 FNIP1 HMGB2 RAB9A KRTAP4-5 MSX1 ACSL5 SPIRE2 CHAC2 TCF7L2 GPR55 SH3GLB1 TESC NO_CURRENT_58 PRDM10 TP53BP1 ATG7 SLC36A1 ASB12 ABHD6
NWD2 COL6A3 PEX12 RAB20 ZIM2 DTNBP1 COL4A3 RSPH4A TMCO1 EPPIN;EPPIN-WFDC6 SLC5A12 ZNF706 MMP21 GPAT3 C10orf95 TTC12 GSPT2 TBXT PA2G4 CHST3 CDYL2 MYL7 RLN1 GCM1 LARP7
CTSF LAMP2 TRIM17 SENP2 STAP2 ASB17 CST9L ZNF831 ZNF572 CDC20B NO_CURRENT_108 PMS1 PML NANS CLTA GABBR1 MAK CYP2U1 ZNF616 WTIP OR2G3 P2RY13 GID8 CSAG1 SYAP1
OR10H5 PLOD1 ADSS2 HACD1 DYRK3 YIPF3 GOSR1 BEND7 HLA-DQA2 CCR2 MN1 MEX3C ADGRG1 SV2A NO_CURRENT_84 BHLHE40 ZNF513 HNRNPR CMIP FAM47B ZNF562 YIPF5 PUS7 TRMT10A IRGC
GPA33 GLCCI1 KLHL2 UAP1 ZC3H6 SH3YL1 TALDO1 DMXL1 PDE7B KIF19 OR2J2 SLC19A1 GPR87 CD8A TMEM25 IFT54 ZBTB21 TMBIM6 ITGA4 SLC10A7 RBCK1 COLEC11 UBE2K AMT ERAP2
C22orf42 RGS6 RNF157 IFT74 NR0B2 PHLDA3 MNT LIN7B SPDYA EIF4E3 RRAGA SLC49A3 KCNJ9 ZNF566 CCDC33 ARMCX5 NO_CURRENT_110 CLNK PRSS57 TEX30 R3HCC1 ADAMTS12 NEURL1B NAP1L5 DCK
SREBF2 RBFOX1 ABCF2 GPBP1L1 TMEM185A ASB5 RIPK2 NLK LRP10 PRCD MIA2 ABHD10 MNS1 NO_CURRENT_14 EPHA2 IFNA4 DIPK1B CKAP2L CPA1 PLS3 DSP KDELR3 WDR90 SHROOM2 ZC2HC1A
SLC35H1 COL8A2 PLB1 KLC4 ZNF280A SETMAR ZNF148 SYCP2L ZSWIM7 FFAR4 MTSS1 ZNF641 PGAP4 NEK1 SMIM7 GADD45A ALDOB GALNS MTFP1 LPIN3 ACSL4 TARM1 RBL1 CAPN10 CAPN12
IFI27L2 C9orf85 BRS3 PIGP ICOS PDE6A KAT2A LPO TRIM62 PRDM4 ARL6IP5 YIPF7 RAB2A TUBA8 SNX13 KIF16B CIB1 PITX3 OR5T1 TLR7 MARCHF11 RAB1A ZSCAN4 SCN1A SLC4A1AP
NO_CURRENT_101 NO_CURRENT_50 FOXK2 CHST13 ZP3 BRDT THSD4 TENM1 SEL1L R3HDML CXXC5 CLTB ITSN2 UBL4A G3BP1 DSG4 TOPORS OPN1LW PODXL TLR8 CLIC5 SIGLEC7 C10orf67 LACTB2 DPF3
SCAPER DIAPH2 DGKI FIZ1 KCNJ14 TBX22 MKS1 PEDS1-UBE2V1 OR2Z1 CACNA1C RNF167 VPS9D1 IFT80 DYNC2H1 FUNDC1 ZNF707 ATAD2 OPN3 GABARAPL2 BLOC1S6 HOXB4 NLRX1 CELF3 TBR1 CIMIP2A
GMIP TPGS1 DRC1 SFT2D1 QNG1 PEAR1 MEN1 SVIP ERMN DCAF8L1 ITPRIPL2 VPREB1 P2RY4 STEAP4 ST6GALNAC5 CYRIB RBMXL2 OR4L1 SPMIP2 TM9SF3 PRKAR2B CD164 SLC9A9 CDCA4 NETO1
MARCHF2 CD164L2 SNCAIP GNPAT MT3 NCF2 CASP4 TAFA1 ARIH2OS ACER1 ZFPL1 HENMT1 EEF1AKMT1 NO_CURRENT_111 GNG4 LRRC4B DHFR TRDN TM4SF1 SCP2D1 ANAPC7 KCNJ5 LMAN2L BSCL2 NO_CURRENT_11
COL5A1 CFAP45 C1orf54 PIAS3 KRTAP20-2 LRRC10B UBE2A MITF INVS ZNF721 CAPZA1 XAGE3 ARAP3 MGAT4C DOT1L IL32 ATAD3A SLC50A1 CKMT2 ROS1 GRAMD2B IL7 LIMS2 TASL GPR63
SCTR LYSMD2 ACAT2 WDR11 SRPK1 TYROBP FGFR2 MAP2K1 C1GALT1C1 NO_CURRENT_119 ANO9 EPOP CXCR5 ADAM10 NO_CURRENT_39 OR2T6 MMP19 APBA1 ZHX3 HTR3D WFDC6 METTL27 PHETA1 SCN9A TMEM167A
TBC1D15 ZMYM4 CRTAC1 IDH1 MASP1 MCTS1 HOXC4 SH3BP1 CHMP2B CNOT6 MOGAT1 GYPA SH2B3 DNAJC25 ANKMY2 PCDHA6 ZRANB1 AARSD1 CPN1 RWDD1 ST8SIA1 ENDOG IFT172 VGLL1 PRKAR1B
NT5C1A OR13C3 CLECL1 CLEC7A THRSP PSG6 SPATC1 TREX2 PHGDH OTOR DNAH14 SLC17A3 SYT17 HDAC5 10896 KCNK13 PIK3AP1 CBLB PINLYP SSBP4 SGK3 CREB3L4 KRTAP4-6 DCX TLE3
THRB NO_CURRENT_86 CD81 CLCN2 CHD6 STAC PANK4 BPIFA1 PODNL1 PIGF SRARP NO_CURRENT_22 TMEM131L NIPSNAP2 ZNF708 TRAPPC14 IQCF3 ATP6AP1L NO_CURRENT_24 NT5C1B CD200R1L KIF6 MCU ZDHHC13 GINM1
NECTIN3 GON7 RING1 GPR39 CYP2C8 DGAT2 TECTB ACP3 KLK9 NDFIP2 BRPF1 TRIP4 CCDC54 SCX TRPC3 ACSS3 GHRHR ARHGEF11 NKD1 KCNG3 KRTAP10-1 JMY SMIM43 SNX9 ABCC12
NO_CURRENT_90 NRK IRAG2 MAGEC1 CNTLN ATP1A2 SERPINB4 SMARCD3 NT5DC3 KLHDC9 CARD9 NNT TET3 RILPL1 ECHS1 CLIP2 ANKRD12 ANKRD42 FAM110A USP53 B3GAT2 AAAS AMDHD1 CD99L2 ETV1
GDAP1 KRTAP5-8 ENOX1 SLC38A10 ZNF267 MAN1C1 MLKL OR51I1 TECRL SCGB1D4 PPP1R13L MMP28 HECW1 C1orf146 SMCP FBXO31 FASTK FSHR AKAP10 RBM5 VAPB RAB9B SLC43A3 MAPK7 SMIM10
MORC4 RHOBTB1 TLE1 RAP1GAP2 TMEM43 PADI2 CAND1 RER1 CD2AP DAZL BPIFA2 DYTN MRFAP1 BEST2 KCNH5 PLPP1 SPIN3 TTC21B RTBDN H2AC8 HACL2 ALOX12 ROCK2 FADS1 FAM110B
ARHGAP31 C17orf67 CCDC7 SSX4;SSX4B CADPS2 PDE9A OSR1 LUZP6 NO_CURRENT_64 ATG4A ENSA PIBF1 QPRT HTR3A TAL1 TAMALIN SH3BP5 MUC7 ANXA1 PRDM6 HCAR3 IL17RB POM121L12 SCN2A SLPI
CMTM7 LHX3 OR2AT4 KCNE5 NO_CURRENT_83 OR52K2 SH2D1A TSPAN18 PNPLA4 CT47B1 ACOT8 GNRH1 CLSTN3 OTUD6A ZC3H12B OR10S1 TMEM250 EIF2D CYP2J2 NO_CURRENT_42 DEFB123 FIGLA SCN10A BIRC3 SDR42E1
RGPD3 NAP1L3 FHL5 GYPC TXNDC12 METTL26 CDKN1C SERPINF1 ZNF582 GREB1 CC2D2A EIF4E1B PFKM ARG1 LPIN1 MFSD12 ZNF26 PIK3C2G CBLL2 GNLY ZFYVE27 ERAP1 ZFP82 ZNF326 SDS
NANOS2 ZNF816 FCRL4 HECA USP6NL HOXB6 LMBR1 NPAS2 LEFTY1 NKIRAS2 GPR22 IFT56 PHOSPHO2 OR4C16 ZNF496 CCDC71L ZNF577 MOB1A PEX16 GHDC TCEANC2 SLCO6A1 NOX3 PRDM2 TNFRSF11B
DPF1 RO60 CYLC2 MED10 PDZD8 LRRK2 PTH1R SLC39A2 AHDC1 ESRRB NOTCH1 ANKRD50 OR9A2 FRMD5 PPP2R3B NEO1 ACADL NPB ZNF404 HAVCR1 DZIP1 POLR3G NUP188 DAB2 FCGR3B
BTRC XPNPEP2 GRIK1 SLC16A2 ZNF334 ABCC4 OR10P1 MTRF1 NTRK3 RARB OXCT1 KLKB1 LNX2 MYMK DYNC2I2 NO_CURRENT_128 PPP3R2 MINDY4 NO_CURRENT_143 TRIM3 USP3 SLC35E4 SH2B1 MYO9A SCT
DUS3L SEPTIN14 CCDC175 CPVL OR4F6 MESP1 MAP4 CTXN1 AP1S2 TOGARAM1 PEX5L NSDHL CBX8 TRIB1 BCAN SOX30 SLC19A4P MCCC2 KIF9 CD40LG SLC6A14 HTR1B SH3PXD2B DEGS2 MCHR2
SPSB4 CCT8L2 FEM1C MAST1 HMGN3 CALCOCO1 APOBEC3B RIMKLB OR10H4 NCKAP5L CD300A NICN1 LCE2B PNMA8B PPFIBP2 PTGDR TEX36 PCDHB12 ATRNL1 ANKRD34C DLK2 CSK COG6 CDH8 HIBADH
ITK SLC35F1 C2orf42 ZNF107 CLDN15 GABPA NSMCE1 DENND5B FNDC3B ISCU IMMT INTS2 PPRC1 C22orf46P MRPL42 TUBB4B HGS ADPRHL1 SGO1 SAMM50 MKRN1 SNRPD2 ORC4 EMSY AP2M1
GCSH ATAD3B MRPL47 ERCC6-PGBD3 PSMB2 POTEG SCO2 ZNF559 FAM3C MYBBP1A SPDYE1 CCDC86 PPP1R11 JAGN1 TCERG1 COMMD9 NAA20 SEPTIN2 COX8A SLIRP TRAM2 URAD CEP295 ZWILCH SAR1A
CYFIP1 ZNF512B BRF2 MFF F13B DNMT1 ARSA BIRC6 ARRDC4 PTDSS1 KGD4 MIIP IRS1 ZSWIM8 FBXO28 HMGXB4 DNAJB11 KLHL9 CKAP5 AAGAB EMC2 SLC1A5 SMARCA5 ZNHIT6 DIDO1
MTMR12 CINP RFX1 IKBKG CEP85L MAPRE1 NARS2 FIBIN MICU1 IGF2BP2 PCID2 NGRN FAM50A LEO1 CIART TIMM13 TNS2 MTIF2 DTX2 PSMG2 ANKRD49 MRPL30 EIF3F COX16 PARP1
NAT10 SCNM1 CENPU GKN1 NDUFA3 PSD4 CTU2 BOLA3 MYO10 ATP6V1E1 SLK CDK4 MYL6 ZNF827 MRPL48 RAD17 SAXO6 PABIR1 AP2A1 GRAMD1A AAMDC PARP16 MAP3K20 HAUS4 LIMS1
LIG3 SLX1A;SLX1B KCMF1 NDUFAB1 PHAF1 COMMD4 TSEN34 AFTPH H3-3B S100A11 SACM1L SMCO4 UGGT1 RBMS1 DSG3 HAUS2 CWC22 SLC25A6 CHCHD7 AIM2 C1QTNF12 ERCC4 CDIN1 DNAJC8 PPP6R2
SET RPLP1 WDCP HAX1 YEATS4 HOXA11 NDUFA13 AFDN WDR59 C11orf58 FOCAD SFXN4 NOAZFP THAP12 COMMD6 GET1 CACNA1D PET100 POT1 FDXR SGMS1 KDM2A TXNL4B COPS6 FBXW11
ZNF574 MARCHF8 CTDSP1 NDE1 MRPS17 RLF NSA2 GPR61 HLCS DYNC1LI2 GMPPB PDPK1 MDM4 CCNF LRRC28 NOP10 MYG1 MITD1 SLC16A5 GNA13 RABGEF1 BNC2 FOXF1 E2F3 CNOT9
MTBP RNF103-CHMP3 HNRNPA1 EXOC6B ERCC3 POLR3E OR1D5 LRRC39 WEE1 SAMHD1 POLG BLCAP ILK DNLZ CTDSP2 TUBD1 ZNF3 TRMT10C UNC80 RAMAC TTC4 CRCP LMX1A SNRNP48 AUNIP
FDX1 ZBED6 MLLT11 GAB1 GTF3C5 BRCA1 TIPARP MORF4L1 CEACAM4 SUCLG1 UBE2J1 EMC4 RRS1 GLI1 LIAS ZCRB1 KAT6B MED18 WAPL TSPYL5 ARHGAP5 GMEB2 NFYC EEF1D WDR7
SNF8 DAP3 FOXC2 KAT8 APMAP RBBP8 ASH2L RBM7 ZDHHC16 HDIP1 SAFB ODR4 MRPL54 SLMAP MSL3 CAMSAP1 POLDIP3 CCL26 NDC1 IWS1 WDR62 SEC61G NAB1 TMIGD1 NRF1
DUSP5 CCNK CREB1 VMP1 NAP1L2 PTPN1 AQP12B ZNHIT1 TMEM242 RAF1 MIMS1 DIS3L RICTOR PRKRA RNF111 VPS28 SEC31A RNF168 TRABD WIZ DEK SIN3B LCOR LYAR HERC1
THAP7 IPO9 PRKAG1 FAM25BP;FAM25C;FAM25G CTR9 CXCL6 TOMM7 YKT6 MRPS35 COPS7A DHX36 SART3 RHEB PIK3C3 SSRP1 PPARA BHMT2 RBM33 C7orf57 ATXN2L SFTPA2 DICER1 RSU1 DMAP1 YTHDC1
TLK2 ZFP64 NHP2 GEMIN7 TARBP2 GET4 C8orf33 NFAT5 TIMM17A COX4I1 EXOC6 SF3B2 KDELR2 ST13 ATP5PF HAPSTR1 UBQLN1 G2E3 SKIC8 TIMMDC1 WDR44 VPS35L ARGLU1 GTF2H1 ARPC3
RBP5 DARS1 PRR35 PHYHIPL TRIP13 PFKL ELK3 DPH5 RIOK1 SBDS CYP46A1 DHX37 COXFA4 HIST1H4J;HIST1H4K CENPO ERCC6L ZEB2 SP2 ORC3 ATP2A2 PIH1D1 PSMC5 STAT3 CNOT10 SRSF4
DOCK6 HIST2H4A;HIST2H4B INTS15 TEX264 NOP53 GTF2E2 TUBG1 MTRF1L HNRNPU INPP5K RBMXL1 TMOD3 RRP7A ABI1 SKIC2 GRSF1 TPRKB NFRKB PDS5A EXOSC5 FEM1A KTI12 GPATCH4 TMEM94 AFG2B
HYLS1 LRCH3 CDS2 TOP2B VMA12 ABI3 RPL3 SREK1 NXT1 UBE2O NDUFS7 OGFOD1 GTF3C4 UVRAG UQCRC1 SHOC2 PDSS1 PLEK RMND1 COX10 SH3GL1 PPFIA1 GAS6 DCTN2 KLF3
SEC13 NRIP1 CHCHD2 SLC46A3 TXN2 UTP20 EFL1 NR2F2 SEPHS1 MCAT NCBP3 EPRS1 EDEM3 NSD3 RPL36A TOX4 TXNDC9 SETD1A COMMD5 ANKRD20A1;ANKRD20A2;ANKRD20A3;ANKRD20A4 EXOC5 B3GALT6 KRAS PFN1 TONSL
AP1M1 TGS1 RPS6KA3 PSENEN PPP1R10 CCDC93 CEBPZ ANP32B PAGR1 GCN1 GATC IARS2 TRNAU1AP PAN3 POLR1A RPF2 ECSIT ZKSCAN1 ELP2 SLC25A3 GOLGA6L20;GOLGA6L9 BANP PTMA UFL1 RHOG
GIGYF1 ARHGDIA WDR74 PTPN13 SF3B6 KXD1 C6orf136 BCAR1 METTL16 GOT1 OGA HNRNPL PINX1 HAUS3 COQ9 DDX54 RBM19 NDUFS3 CWF19L2 CTNNBL1 KRI1 SLC25A2 EIF4A3 DOCK10 WRN
DKC1 SRC POLR3H HAUS6 MAK16 SAMD4B KIF2C MRPS15 RABL3 RTEL1 DDX31 AAR2 ANAPC15 BANF1 XRCC1 RSBN1L PRMT9 UBALD2 CLDN12 GIGYF2 TRIAP1 FANCM MRPL46 ZC3H7A ZFY
INSIG2 RAB21 NCDN CYP2A13 DNTTIP1 RAB14 BUB1 DPH2 GADD45GIP1 IGF2BP3 MT1F CLASRP TP53BP2 PRELID3B CCT5 THG1L PSMD13 ASIC1 ARPC2 VCL MST1 ATP5F1B LUC7L3 CNOT4 ZBTB2
DOHH CNOT11 GGNBP2 EFTUD2 DOCK7 SGO2 STARD7 UPF1 VEZT ACACA UFSP2 PGLS TMEM126A CNBP GGT1 POLR1B ISY1;ISY1-RAB43 MYH9 TAF2 GFM2 UBTF SHOX ANKRD17 GPATCH1 CLIC4
FXR1 MRPS33 MRPS31 TIAL1 RRAD SCO1 BAX ERC1 AP1G1 COQ5 HAT1 PBX2 SEC62 SNRPB CRIPTO ABCE1 ARPC4-TTLL3 SNRPD1 CHUK TEDC2 DDRGK1 CLK2 DDX18 EXOC8 PHB1
CNIH1 SEPHS2 PPP2R5C PSMD11 DLG5 DSTYK UBE4A PPA2 KHDRBS3 FDX2 TBCC PPTC7 MRTO4 DR1 GLCE ANKHD1 SMG5 LONP1 PMPCA PTPMT1 AURKB NUP205 EXOSC1 RPL35A KANSL1
MRPS18A NMT1 INO80B DENND4C UBE2C NDUFA9 CRLS1 METTL14 VHL WDR12 EXOSC3 FURIN ATP5F1C EEF1E1 CDC50A DHX9 MTERF4 WIPI1 TNS3 BTAF1 RPL38 ELP1 TINF2 EIF4E TAF1A
KRTCAP2 EDRF1 LPAR1 RBM8A RBBP6 MEIS1 PARVA NIFK OTUD6B JAK1 ARMC6 ATP6V1B2 OSGEP MPLKIP LIG1 UBP1 ZNHIT2 XPO1 EIF5 U2AF1 TRIP10 SLC39A14 BLTP2 UPF2 KIFBP
MRPL40 POLRMT CIP2A ATG2B MPST NCOA4 MED26 DDX21 SGF29 KIF18B CIAO3 GAPVD1 SMN1;SMN2 IL6ST MGAT2 MTRFR NLE1 COX6B1 HCCS COX5B CARNMT1 CXXC1 TWNK DPH6 RBM22
MGAT1 COA5 PPP4C MRPL55 CD2BP2 RTN4IP1 SPICE1 PI4KB JUN MIB1 AGO2 CNOT1 RANBP3 SINHCAF RAB10 OGDH ADAT2 TARDBP BTF3 TFPT ZFP36L2 EAF1 SEC23IP DNAJA3 WDR89
COX5A WDR4 RPL37A PGK1 SF3A3 PAK1IP1 UTP25 DYNC1H1 MED7 NUF2 NDUFAF2 B3GAT3 NRDC YBEY KRR1 RPS19 CTDNEP1 CLPB MRPL1 RABGGTB NUDCD2 PHF13 NVL DOCK5 MTFMT
ATP5F1E NOL7 ZNF217 RRP1B TEN1 ACTR8 COX17 GTPBP4 RNF8 NCAPG2 PSMD2 SELENOT POLE4 ZNF593 VARS2 ZFP36L1 PDCD11 CLTC PSME3 ACTR1A MYD88 POLR3B RTTN NDUFAF1 TUBGCP4
RPL34 SNRNP35 HYPK NMD3 ARF1 TMCO6 PIK3R4 GNB1L BLM BIRC5 TRA2A RIF1 TOP2A TPTE PNN RGP1 GTPBP10 FH BCLAF1 TOE1 CERT1 ZC3H4 MPRIP SURF1 COMMD2
DLGAP5 XRCC3 MRPS30 SAP18 DUS1L NOL8 PFDN6 PPP1R2 NUP42 ISCA1 UBA2 MEP1A WARS2 WDR43 OPA1 SEPTIN9 CHMP2A NUBP2 TBX5 PPME1 SLC25A28 NDUFAF4 GTF3A PPP6C PSMG1
ZC3H11A PPM1D WDR5 MRPS26 RPN1 POLR3C NUBPL CENPE COMMD8 RPL18 GMEB1 XAB2 PTK2 RTRAF RBM48 GLG1 ACAD9 XRCC6 CNEP1R1 BCS1L MIOS KANSL2 BACC1 ATRIP DSN1
EMC7 MCMBP DDX5 HSCB RPL11 USP9X ARID5B RPL19 RMI2 FAM20A RACK1 DDX11 RPS5 NAPG MED22 YAP1 SNRPA ELOVL1 POLR2K SURF4 CABIN1 SNAPC3 SMARCC2 PTPN11 EMC6
RPP25L MRPL2 MRPS27 PRIM1 FNTA POLD1 WDR55 LSM12 PTBP1 TSLIG3B USP7 RAD51D RRBP1 ATP6AP2 METTL17 TIMCC RTCB IGHMBP2 NUP43 POLR2E EEF1B2 SIVA1 DLD DEGS1 NIP7
WTAP MRPS12 CENPK ARPC4 QRSL1 TUBGCP3 MRPL35 SASS6 LAS1L UNC45A NFKB1 UQCRB UQCRQ XRCC4 TEAD1 RABGGTA TEAD3 MRPL19 HMGXB3 ANKFY1 PFDN1 TFAM CIAO2B PAXIP1 ALG11
NCBP1 RPS16 UQCR10 OSBPL9 CDK10 COMMD7 FRS2 MRPS10 EIF4E2 LARP6 DDX23 AARS1 CLDND1 KNTC1 TOMM22 WASHC3 WDR91 POP4 PDE12 UQCC2 NDOR1 FYRD1 CCNT1 TRIO UTP15
MRPL49 PELO ARF6 NOP9 ERCC2 BRD4 RNPS1 CHCHD4 PARN RIC1 LDLR DCPS CHCHD1 PKMYT1 MRPL37 PKD1 RELA MOCS3 RBMY1A1;RBMY1B;RBMY1D;RBMY1E;RBMY1F;RBMY1J CARS2 APEX2 COX19 PNPT1 XPO6 RPL36
IPO13 ZFX YARS1 ZMAT5 CLINT1 AIFM1 ZNRD2 GPN1 GRWD1 CDAN1 HERC4 RPL15 GET3 UCHL5 HSPA14 ARHGEF7 AK6 HAUS7 SERF2 EEF1A1 DNAJC11 MRPL3 MAD2L1BP COP1 XRCC2
ZPR1 DDX28 NDUFAF5 CCDC22 MIDN PCBP1 PFDN4 MLST8 GINS1 PRPF3 MTX2 NUDCD3 RPL14 RRP12 COX11 SEH1L ZMYND8 CBLL1 RPS9 BCL6 GTF3C6 SRP54 PAPOLA ELAC2 RBM17
MATR3 IRAK1 WDR77 ITGB1 CCAR1 RPS18 DNM1L EIF4A1 GTF2A2 KANSL3 COA7 C1D EIF3E TRNT1 GFM1 RPP30 MRPS24 USP19 COX15 TEDC1 WDR24 FNBP4 RSL1D1 TECR PDS5B
METAP2 SOD2 ARMC5 MRGBP NDUFAF3 POLG2 SNRNP25 SNRPA1 COX6A1 CYCS RPAIN MRPS25 GTF3C1 GTF2H5 PPP2CA ISCA2 PSMC1 ZFR PSMD1 BTF3L4 MMS19 ARL2 SEPSECS MRPL23 AP2S1
MCM5 NOP2 BECN1 METTL3 MRPL17 MALSU1 HAUS1 RPL23 U2SURP USP36 OSBPL11 TMEM258 UQCC3 NPIPB5 TRUB2 CERS2 PSMC4 MTG2 TXNDC17 DDIT3 TMA16 LIPT1 MNAT1 PPP2R1A FOSL1
DDOST ACTR6 TAF8 COX7B NDUFV1 IL1R1 MRPL51 MTERF3 SDE2 RPUSD4 MDN1 MTG1 NDUFA5 RPA3 MRPL45 MRPL27 SSB KDM1B SNAP23 SRP68 SERBP1 DCLRE1B PRPF39 POC1A ADAR
GTPBP8 EXOSC4 TGIF1 TIMELESS DDX39B DPF2 TRAIP ACTR2 PLCG1 ECT2 NCAPH2 ELL PDCD2L PRMT3 OPA3 SRSF2 MRPL24 HUS1 MRPS28 UBA5 THUMPD1 RPL31 WNK1 NOL6 UBE2S
MRPS7 RPS11 NOP58 COX6C CTBP2 NR2C2AP C1QBP MIPEP MRPS2 NDUFA10 PHF12 BRD2 SCAP CDC42 RCC1 COQ6 TP53TG3;TP53TG3B;TP53TG3C;TP53TG3D BMS1 SSBP1 PRC1 ITGA5 SYF2 MTO1 NSUN4 HEMK2
PSMG4 XPOT PFDN5 NCKAP1 POLE3 SARS2 TTI2 PYURF MRPS34 SLC25A19 ZNF622 CEP192 DNAJC9 PRPF6 TIMM23 NDUFAF6 HERC2 WASHC4 ATXN7L3 PSMD3 RHOA SRBD1 ARID1A FGFR1 SF1
NDUFB7 TSR1 NDUFC1 INCENP UQCRH STEEP1 MRPS16 NDUFB2 UBR4 LETM1 SEC61A1 GRB2 PTCD1 PCBP2 MRPS22 FASTKD5 CPSF3 PPP1CA RBSN TFB1M E2F7 DOLPP1 NAA25 RPL10A NDUFA11
RNASEH2A NFU1 SRP9 SMG7 ZC3H18 MRPS14 NUDCD1 FOXRED1 NOB1 URB1 MRPL57 UQCRFS1 MFAP1 MRPL12 SARS1 NDUFB10 ZFP91 ALG13 MRPL44 SFPQ PSMD12 RAE1 TUBA1B MASTL FUS
MMS22L WASHC5 SOS1 PHF5A COA3 CDCA8 HEATR1 TAF1C MRPL36 PARS2 PKM MRPL53 NDUFB8 BPTF MYC ALDOA MRPL4 SSR1 RPS29 RPL17-C18orf32 MCM4 MED8 ZNF511 RPL37 MRPL9
CHTF18 CFAP20 NPM1 MRPS5 RPP21 TMEM165 PDSS2 NDUFS5 CHTF8 COMMD3;COMMD3-BMI1 COIL OSTC CENPP PRPF19 PPP1R7 NDUFS8 MRPL16 RCC1L MRPL20 NDUFA1 BUD31 COA6 TFB2M ELMO2 NSD1
PDCD5 PSMD14 PAN2 NDUFB5 PSMB4 NDUFV2 POLR2A TAF1D KIF15 PDCD2 MRPS23 RUVBL1 AFG3L2 NDUFA6 CEBPB IBA57 RAD9A MTOR UFM1 MRPS21 FARS2 MRPS9 LCMT1 MRM2 NCAPD3
ICE2 SETDB1 COX7C TARS2 NDUFA8 MRPL50 DDB1 WDR18 SLC16A3 COQ7 PRELID1 TRIT1 MECR CEPT1 COQ4 MRPL34 NCBP2 TUBGCP5 MRPS18C GTF2H2;GTF2H2C DARS2 SMARCD1 NOP56 ALG8 TRAPPC3
SCAF4 SP1 CHCHD3 CCT3 LTO1 STRIP1 MRPL13 NDUFS1 HSD17B10 UBE2M SEC23A NDUFB3 HARS2 NDUFA2 ATP6V1F LRPPRC CDC27 GTF2H4 VPS45 NOLC1 EP300 MRPL38 PPP1CC HIRA PHF23
PCNA EGLN1 MED1 CCT4 ELOF1 CSNK2B CDK6 MRPL18 WDR73 MRPL39 QRICH1 ROMO1 MRPL32 NOC4L GLRX5 MRPL21 MRPS18B NDUFB9 RNASEH2C WDR82 RPL26 MRPL43 CDC16 HSD17B12 DRAP1
RPS13 PPP2R2A ALG5 MRPL10 IMP4 GPI VCY;VCY1B NDUFB6 RPL4 PGS1 UQCC1 NDUFAF7 MTPAP SMU1 GAPDH RPL17;RPL17-C18orf32 MRPL15 PRORP SLC25A26 PTCD3 ZBTB11 RIC8A RFC2 PSMB5 NDUFAF8
PPM1G CRK MBNL1 SUPV3L1 TTC14 FEN1 LARS2 GEMIN6 CYC1 LYRM4 NDUFS2 PSMB3 THAP11 UQCRC2 SRP14 RPS3 ATP2C1 PET117 STT3A NDUFB4 PSMB6 TCP1 NDUFB11 CRKL MRPL33
MRPS11 OST4 XRN2 HNRNPA2B1 MRPL28 TAMM41 RAC1 UBR5 KATNB1 RPL35 SMARCE1 EARS2 KEAP1 DMAC1 NDUFC2;NDUFC2-KCTD14 PSMA3 YME1L1 MRPS6 TRMT112 OXSM MRPL41 RPRD1B MARS2 TXNRD1 ENO1
TPI1 RBBP7 FAM86B1 SRSF10 RPS17;RPS17L BAP1 DYRK1A FAM20C OR4F21 METTL1 RPN2 OTUD5 DUX4L1;DUX4L3;DUX4L4;DUX4L7 STT3B RPL18A HSPE1 SSR2 ST20;ST20-MTHFS SSR3 ARID2 SMARCA4 SMARCB1 MFSD2A
